Organism: Homo sapiens
Source: CM4AI KOLF21J CRISPRi Gene Perturbation Atlas, Harmonizome

Up-regulated genes (229):
ABCA10, ACOXL, ADAMTS18, ADCY2, AFTPH, AGMAT, AJM1, AKNAD1, ALDH3A1, ALDH8A1, ALPK2, ANKDD1B, ANKRD61, ANXA1, APOBEC3D, AREG, ARGLU1, ARHGAP4, ARSF, AUTS2, BBS4, BHLHA9, BMP5, BMPR2, BNC1,
C11orf87, C11orf96, C3orf80, C9, CACNG3, CAPN14, CAPN8, CARD6, CBLN3, CCDC191, CCDC9B, CCL24, CCT5, CD180, CD226, CD276, CD84, CDHR5, CEP112, CLCA1, CLDN34, CMPK2, COL26A1, COMMD5, COPRS,
CPA2, CSAG2, CSNK2A2IP, CST7, CSTL1, CTXND1, CX3CR1, DAPL1, DGKA, DMRTC1B, DPYSL2, DPYSL5, DQX1, DSG1, DUS1L, DZIP1, EDN3, EPDR1, ERAL1, ERVW-1, FAIM2, FAN1, FBXL8, FITM1, GAGE10,
GALNT15, GAREM1, GBA3, GC, GDF9, GJA9, GNG8, GNLY, GOT1L1, GPD1, GPRC5A, GRB10, GSTA3, HCN1, HLA-DQA2, HORMAD1, HPGD, HTR1B, HYDIN, IL16, IL18R1, IL1R2, IL22RA1, ING4, ITPKA,
JAM3, KCNH2, KCNJ4, KHSRP, KIAA1755, KLHL35, KRTAP5-11, LAIR1, LGSN, LIPN, LOC124906010, LORICRIN, LRRC37B, LY6S, MAEL, MAP1LC3C, MARCHF4, MB, MBLAC1, MCHR2, MCM8, MLYCD, MSANTD2, MSLN, MTTP,
MYPOP, NEUROD1, NFATC4, NPHS2, NPIPA3, NWD2, NXN, NXPE4, OCM, ODC1, OR52A5, OR56A3, OR7C1, OR8D4, ORAI1, OTOF, OTOS, OVOL3, PAGE4, PAH, PARP3, PCDHAC2, PCDHB6, PCDHGA8, PCDHGB7,
PI16, PIWIL2, PKD2L1, PNMA8B, PNPLA5, POP1, POU3F3, PPP1R14C, PPP1R27, PRAP1, PRB3, PRR27, PYM1, QDPR, RAB7B, RBP3, RNF149, SACS, SAG, SCRT2, SEPTIN5, SHH, SLC24A2, SLC25A44, SLC2A14,
SLC37A1, SLC51B, SLC52A2, SLC5A11, SLC9A4, SLCO1B3, SLFN14, SLITRK1, SMIM43, SMLR1, SNF8, SPAAR, SPATA31G1, SRPK1, STMND1, STOML2, SUPT20HL1, SYF2, SYT5, TAF1A, TAF9B, TAS2R10, TAS2R19, TESK2, TEX9,
TIFA, TLR6, TMEM176B, TMIGD1, TMPRSS11F, TNFRSF9, TPCN2, TRIM46, TSSK4, TUBA4B, UGT2A1, ULBP1, UNC93A, VEGFB, VMO1, WFDC11, XCL2, ZBBX, ZBTB16, ZIM2, ZMYND10, ZNF233, ZNF257, ZNF300, ZNF474,
ZNF705D, ZNF98, ZNG1B, ZSCAN5B

Silenced gene: ZBTB26
